Organism: Mus musculus
Source: Enrichr library HDSigDB Mouse 2021
Set type: gene signatures collected for Huntington's disease research
Resource: https://www.hdinhd.org/

Genes (282):
Baiap3, Slc38a9, Sqle, Pygb, Phka1, Zic1, Rfx4, Csf1, Sash1, Slc7a2, Daam1, Glul, Csrp1, Atp1b2, Dner, Alpk1, Msmo1, Slc39a12, Snx33, Sox13, Ccn1, Mkln1, Gjb6, Fam181b, Nfib,
Lgals6, Col11a2, Tmem132c, Cep85l, Arsg, Cdca7l, Pus7, Col11a1, Plbd2, Id3, Ezr, Slc13a1, Myorg, Glb1l, Metap1d, Parl, Ptprz1, Dhcr7, Garem2, Adra1a, Tmem245, Six4, Cdc42ep4, Asprv1, Ccdc190,
Dok7, Lsamp, Ildr2, Fgfr3, Pla2g7, Cdh2, Add3, Rgma, Sorbs3, Fxyd3, Zbtb7c, Rasa2, Adamts9, Tst, Heyl, Vegfa, Npc1, Als2cl, Gabrg1, Gldc, Cfap91, Nemp2, Lhx2, Tspan6, Id2,
Cav2, Gpam, Prune2, Tlr3, Mas1, Cpt1a, Sema6d, Gfpt2, Nrxn1, Bend3, Pdk4, Gabrq, Slc27a1, Slc7a11, Prr36, Prelp, Cavin3, Mfge8, Dhcr24, Dhtkd1, Pax6, Ddhd1, Ablim3, Chrm3, Cyb5d2,
Vps8, Fah, Tcf4, Epb41l4b, Nr2e1, Glis3, Cgrrf1, Adam17, Csgalnact1, Slc38a3, Septin9, Atp2b4, Lcat, Ttc34, Rrp15, F3, Vwa3a, Acsl3, Eogt, Scn5a, Npr3, Mir100hg, Lss, Ints13, Ppara,
Lxn, Galc, Efemp1, Mob3b, Maob, Pbxip1, Bbox1, Tead1, Cat, Arhgef19, Pou2f1, Crot, Zfp36l2, Rmnd1, Plch1, Uap1l1, Drc2, Notch2, Adcy2, Cadm1, Dlec1, Lrfn2, Msi1, Gsap, Phkg1,
Hsd17b7, Lad1, Kiz, Cenpw, Plpp3, Dapp1, Msi2, S1pr1, Ghr, Dipk2a, Cpne4, Sox9, Adcyap1r1, Glra3, Pdlim4, Foxred2, Hapln1, Thrsp, Abca1, Otx2, Ccr5, Htra1, Pik3ip1, Cc2d2a, Wnt7b,
Cd38, Nfatc2ip, Lama2, Fzd2, Hs3st2, Myo10, Brinp3, Kcnt2, Pfkfb4, Qsox1, Aqp4, Dact1, Erlin2, Tril, Fezf2, Spata6, Acaca, Phlda3, Prrx1, Scn7a, Galnt16, Lfng, Pcdh8, Timp3, Gpc6,
Fat1, Slc1a4, Naaa, Cbs, Luzp2, Dkk3, Tmem255a, Kcnmb2, Adamts1, Tox, Rapgef3, Tex52, Myo1e, Fgfr1, Pold3, Lrp8, Fam20a, Cd109, Shisa6, Oma1, Gfra1, Cabyr, Atm, Frmpd1, Ldlr,
Wls, Dnah5, Adi1, Ptn, Tnfaip2, Mdga1, Rgs12, Atp13a4, Hspa2, Gli2, Npas3, Zic5, Calcr, Tulp3, Gpr37l1, Slc1a3, Bmpr1b, Cecr2, Notch1, Insig1, Adgrg1, Mmp14, Asap2, Prdm16, Gramd4,
Ckap4, Lgr4, Dzip1, Bcan, Sox2, Klhdc7a, Nup54, Gabra5, Hepacam, Hopx, Cd63, Srebf1, Ier3, Scube2, Ak4, Scara3, Gja1, Gstm2, Peg10, Ptprt, Galm, Emx2os, Gjb2, Cbln1, Sema6a,
Zcchc2, Serpinh1, Cnot12, Rftn2, Slit1, Adamts20, Dsc3

Gene list: Mouse Astrocyte Markers PMID30811995
Study: PMID:30811995
